Gene list: CRCGN015_MCF10A_48H:I16
Species: Homo sapiens
Database: Harmonizome dataset Carcinogenome Chemical Perturbation Carcinogenicity Signatures
Description: hc yellow 4 99.8 um perturbation at 48 h in MCF10A (Carcinogenome)
Set type: small molecule perturbation
Association: gene-small molecule perturbation associations by differential expression of gene following small molecule perturbation
Measurement: gene expression by L1000 assay

Increased expression (11):
PIK3C3, KDM5A, ARSJ, ZWINT, PDIA5, PPM1G, EPN2, DDX24, SEH1L, DTL, HMGA2

Decreased expression (26):
PSMD10, MSMO1, SLC25A46, S100A8, ATG4A, CRK, SLC35F2, DCAF10, MLLT11, FOXJ3, RAB9A, PPID, CREG1, FBXO3, SMYD3, MAGT1, STAT1, HOOK1, CDHR1, INSIG1, CBR1, NME6, COQ10B, CATSPER2, EPPK1,
COX7A1
